Organism: Homo sapiens
Source: Enrichr library Proteomics Drug Atlas 2023
Set type: proteins whose abundance changes after treatment with a compound
Resource: https://www.nature.com/articles/s41587-022-01539-0

Up-regulated or higher (144):
ABCA12, ADAM21, ADIPOR1, ANTKMT, AREG, ARHGAP22, ASF1B, ASIC1, ATF3, AZIN1, B2M, BDH1, BRCC3, BRIP1, CBX5, CBY1, CDC34, CDK4, CDK6, CEP63, CLASP2, CLCN2, CLK1, CMIP, CNTLN,
CPEB3, CRLF1, CTSV, CYP1A1, CYP24A1, DALRD3, DEDD2, DENND5B, DHRS13, DUSP4, EEF2KMT, ERVMER34-1, FBXL2, FBXL6, FBXL8, FGD1, FGFR2, FGFR4, FOXC1, FOXRED2, FPGS, GATA2, GKAP1, GRTP1, HPD,
HRAS, ICOSLG, IDUA, IL17RB, JOSD1, JUN, JUND, KANK3, KAT6B, KLHL21, KLHL22, LPIN3, LRP4, LRRC58, MANEA, MARK4, MCRIP2, MIMS2, MKNK2, MRPS18B, MRTFB, MTMR8, MYL9, NAIF1, NAT9,
NDOR1, NECTIN3, NHS, NIPA1, NMU, NR3C1, NR4A1, NR4A2, NRBP2, NT5E, NUDT6, OGFOD2, ORC1, OSGEPL1, OTUD5, PARVB, PBX3, PCLAF, PDLIM3, PER2, PGGHG, PIP, PMS1, PNPO, POF1B,
POLD2, PPP1R15A, PPP2R2B, PRDM11, PRKACA, PRODH, PSPH, PTOV1, PTPRD, PTPRF, PTPRU, RBBP4, RECQL4, RPGR, RREB1, RWDD2B, SBSN, SELENOW, SEMA3C, SETD6, SEZ6L2, SF3B5, SHC4, SKP2, SMAD2,
SMAD5, SMIM19, SOCS2, STAB1, SUGCT, SYTL2, TBX3, TENT5A, TESC, THAP3, TMEM131L, TNFAIP1, TNKS2, TXNRD3, WIPI1, XTBD1, YBEY, ZKSCAN1, ZNF428

Down-regulated or lower (147):
ABCC3 ABLIM3 ADAM19 ADGRF1 ADIRF AKR1C2 ALDH1A1 ALDH1L1 ALDH1L2 ALDH8A1 ALDOB AMOTL2 ANKRD22 ANTXR2 APBB2 BBS9 BCAR1 BCAR3 BCL2L1 BHMT CA3 CAV1 CAVIN2 CBR1 CBX6
CCN1 CDC14A CDC42EP2 CES2 CNTN1 COL13A1 CORO2B CRTC2 CST6 CTHRC1 DMGDH DOLK DPYD DUSP5 DUSP6 EGR1 ELF3 ELK3 ELOVL1 ETS1 F3 FBP2 FDFT1 FOSL1 FSD1
GEM GJB3 GSTA1 GSTM5 H1-0 HBA1 HEXIM1 IFRD1 IGFBP6 IRS2 ITGA2 ITGB4 JAG1 JUNB KCNN4 KLK6 LAMB3 LAMC2 LDLR LGALS3 LIFR LRRFIP1 LTBP3 MAFF MGRN1
MICAL2 MINDY2 MRPL51 MT2A MYO10 NAB2 NAV2 NAV3 NDRG1 NPHP3 ODC1 PAH PDCD4 PDP2 PIGW PRR3 PSMB10 SBNO2 SCNN1A SELENBP1 SEMA7A SERINC1 SERPINB8 SERPINE1 SFXN5
SH3BP5 SIPA1L2 SLC2A3 SLC38A2 SMURF2 SNRPD1 SOX4 SPRY4 SQLE STAG1 SUSD2 SYT1 SYTL3 TACSTD2 TCF7L2 TCP11L1 TIAM1 TIMP2 TINAGL1 TMEM185B TNFRSF6B TNFSF9 TNS4 TOM1L2 TPBG
TPM4 TRERF1 TRIB1 TRIB3 TRIM23 TRIML2 TRNP1 TSPAN5 UNC5B UPP1 VSIR VSNL1 WNT16 WWC1 WWC3 YAP1 ZC3H12A ZNF22 ZNF282 ZNF484 ZNF507 ZNF761

Gene set: CP-673451
